BRD-K97617600
Homo sapiens, Harmonizome dataset LINCS L1000 CMAP Chemical Perturbation Consensus Signatures

Set type: small molecule perturbation
Association: gene-small molecule associations by differential expression of gene following small molecule perturbation
Measurement: gene expression by L1000 assay

Increased expression (361):
LAMA3, PJA1, AIPL1, TMC7, UTS2, TBXA2R, SHB, PKD1L1-AS1, EPCAM, ZNF132, INSL5, CYLC2, PLA2G1B, SOX15, CASS4, TPH1, PLSCR2, OR3A2, ADH1B, GPS1, MROH7, SOCS7, SLC6A11, NPY2R, CCNJL,
PPP1R2C, CLDN8, GJA8, NDUFAF5, FLAD1, GCNT4, EFNB1, THBS1, KRT12, PLEKHA2, CDH9, SPINT3, KRT37, CELA2B, CRYBA2, CAMK1G, PIWIL2, C3orf52, DPM3, MYO7B, AQP8, TRH, ANKRD7, PON3, MMP28,
PSPH, MSH4, BPNT1, STON1, CHRNB4, CST3, ANXA9, ARTN, CYP17A1, TSSK1B, EIF5A2, PNLIPRP2, JUN, CELA2A, NTSR1, EVA1B, USB1, CYSLTR1, MS4A12, GABRR1, RBMXL2, PROC, TSPAN2, SLC30A10, TMEM208,
PRSS1, MCF2L2, CA4, SRR, APOBEC3C, ANKRD1, PDHA2, MAPK13, DNAH17, ROR2, PCDH8, DHFRP3, SLC25A31, AP4S1, OR2B2, MRPL52, SHH, VPS50, UCN, PYY, PRPH2, S1PR5, PTGER1, PRPS1L1, GATB,
MTERF3, TFAP4, GJB5, RS1, CERS6, IL3RA, ZPBP, CDY1, NBR2, ZNF79, POU1F1, KCNB2, RNF32, PRND, FOXD2, PTHLH, DHRS7B, TTTY15, STOML1, FGF3, BEND5, CHD2, TSKS, NME8, EXOSC7,
MRGBP, DENND2D, CRIP2, CCDC144A, HOXC5, VSIG10, ATP8B3, CHMP6, PKDREJ, OR1F2P, NECTIN1, KNL1, MYO19, CACNG2, SCTR, PCDHGB4, ATXN3L, BDKRB1, ACR, CBFA2T3, ASPSCR1, CPB1, KCNA1, RBPJL, CFD,
HSD17B2, WDR76, SPINT1, DSG1, COASY, GFER, CSN2, ADAM3A, DDX4, ARL14, GKN1, TMEM143, UNG, DECR1, EPO, USP9Y, TAF13, FAM13C, C17orf75, OR7E24, ATRAID, THNSL1, ODF1, TPSAB1, ZNF749,
UTF1, NRBP1, INKA2, PRSS3, IMPG1, DMRT1, MAP2K5, KHDRBS2, TEX264, NOVA2, SLC18A1, FAM186A, UNC5B, FAM135A, TWF2, ZNF365, BSPRY, DLGAP2, FRK, DKK1, TAAR5, CHAF1A, CRYBB1, MFAP4, ZNF440,
TRMT61A, PAX4, TH, KCNJ6, AVEN, PGK2, CADPS, GSC2, OMD, MYDGF, ZNF157, SPATA31F2P, KCNH1, TTPAL, SLC2A1, ZNF493, LY6G6C, HOXD11, NCR1, IFNA1, PDE6A, SPINK1, IDUA, ATPAF2, TRHR,
ZNF362, GNAI1, KDM4D, NXPE3, ABCF3, ANKRD36BP2, MNMIP1, CPA1, C1orf56, B3GALT1, PREB, PSORS1C1, CA3, HESX1, ADAM17, GPR3, IRGC, C11orf21, PLCXD1, KCTD17, BRDT, MARCO, DUS1L, COMMD4, KRTAP2-4,
PNMT, OVOL2, NFYC, TIMM50, KPLCE, GRM7, HTR4, COL17A1, ADAM29, CDC42EP3, STXBP5L, FASN, TSSK2, CELA3B, B4GALT2, RHOD, MBTD1, CA6, SLC5A7, MAGEB3, HMOX2, ZFY, ILF2, MPDU1, DMP1,
CFLAR, OR11A1, KPNA1, CFAP68, HBS1L, POM121L9P, KCNK10, NEUROG3, GPR176, DCXR, TBX4, TRAPPC13, DYM, FGF20, CRISP2, NUAK1, KLHL28, DDX3Y, VENTXP1, MST1R, EIF1AY, HS3ST3B1, LRRC42, C12orf43, OR7A17,
ZBTB44, MORC1, CRIP1, TEX13A, NPY5R, ACD, ZNF804A, TMEM177, KALRN, AGBL3, CCL27, ALOXE3, FBXO22, BICDL1, METTL2B, F2RL3, TRAPPC8, TREX2, RWDD2B, NR2F6, USP46, PTK6, CES1P1, CACNA1C, MLN,
ERI3, ADGRF1, GCM2, TACO1, CEACAM3, NOC4L, SLC4A10, FUT1, PRRG3, KDM5D, CINP, TDRD1, PRKCE, KIF26B, SMIM2, WNT3, CENPX, PDE11A, HOXB8, CARD10, EIF5, GPALPP1, UPK3B, GNRHR, OR2H2,
CNKSR2, FLT3, PRDM8, MAT2A, MAFG, IPPK, GDAP2, ADAMTSL2, ESRRB, GINS4, KCNV1

Decreased expression (253):
UBL3, CENPF, PEX1, ERCC6L, CD3D, RPGR, TPX2, DOCK9, SDCBP, KATNIP, POMT1, DCT, PMEL, CFAP45, CCR1, CD247, DNAH6, MOSPD2, PPFIBP2, AKAP9, SF3B1, ENTPD1, HSP90B2P, KAZN, DYNC2H1,
BASP1, HERC1, NTS, MSH3, CENPE, TNFSF10, ICAM3, SSB, PAQR6, KIDINS220, NAGA, SENP6, IK, NLRP2, PLCB4, ZBED4, MICU2, GIMAP4, BMX, NINL, TMEM231, TBC1D12, TBC1D31, ASPM, ITGB5,
APBA2, ALX1, TBC1D4, BUB1, RCBTB2, TPD52, GPRC5C, ZDHHC11, APOE, TPCN1, WDR19, TPR, WDFY3, CD3G, GLO1, RPS6KA5, RNF6, RRP8, FNBP1, DNAH9, WRN, MYO6, PRP4K, STK25, CREB3L2,
RUNX3, FBRS, DST, TSPAN12, STAT1, FAM13A, FSTL1, TEKT2, FUZ, PROS1, UBXN4, CLK4, PIKFYVE, DNAI1, APOBEC1, SPART, EPB41L2, BTN3A2, IFT88, COBL, CSNK1A1, NSUN5, TPPP3, CBR1, CHD7,
KIF20A, SFRP1, OSBPL9, PIGB, BTAF1, LPAR6, XAF1, TNMD, PHF3, MYL4, PICALM, NIPBL, GULP1, ANKZF1, SYF2, SRGN, MAL, CLDN4, SYNE1, THBS4, PRCP, KDM3B, CDK19, EVL, CCP110,
SH2D1A, YTHDF3, ARHGEF12, PLA1A, SLC37A1, SLC25A46, STS, STXBP1, NID2, SF3B4, CFAP74, HMGB1, PAXBP1, GIGYF2, USP9X, CREB1, RNF38, TRIP11, PIK3C2A, UPF3A, CD3E, PNISR, PASK, GLYR1, FNBP4,
TGDS, MS4A6A, BCLAF1, SNCA, FAM184A, THSD7A, SC5D, KLRB1, LAMA1, NSUN5P1, COTL1, ZNF195, TTLL1, ABITRAM, ZNF672, FMR1, STXBP6, OCA2, ZBTB1, TYR, SASH1, ABLIM1, WASF3, CEP350, DDX50,
KIF1B, CD2AP, SIK3, FBN1, SPTLC2, RANBP10, NMRK1, CDC50A, CTAG2, USP47, GALC, LYST, PDK3, PIK3CA, PSMC2, HCLS1, RO60, MAN1C1, TBXT, LCK, SLC25A36, EDA, IL1RAP, SUPT20H, BTN3A1,
RRAGD, ZNF451, CEP162, DNTTIP2, CKAP2, MSL2, ABCB6, FLT4, RNF144A, CEP55, MBNL1, PCDH17, SEPTIN2, PTPRC, PRDM13, CTSL, RESF1, CSPP1, SATB1, TTC3, NAXD, ANKHD1, CRYL1, RAB6A, ICOS,
TRAF1, SEC31B, CXCL1, SOX10, AMBRA1, KIF11, INPP4A, RSRP1, LRBA, UIMC1, SLC7A7, DIP2C, ANKRD12, ITSN2, HES1, MAF, TYW1, CCSER2, UBXN2B, JAM3, PRKX, LHFPL6, MED13, PANK3, CD46,
STX3, ABCC5, MYOD1
